# CPC014 VCAP 6H-BRD-U29336476-10.0

Organism: Homo sapiens
Source: Enrichr library LINCS L1000 Chem Pert
Set type: genes differentially expressed after treatment with a drug or compound
Resource: https://clue.io/

Up-regulated or higher (130):
CA12 SMYD3 ACTG1 AURKA GTF2H3 PRCP ALAS1 ADAM11 CNPPD1 AASS EGFR CLEC10A RASL12 GHR HNF4G AMPD1 ABCD3 CACNA1B PCGF2 CCDC59 IL6ST INKA2 CIZ1 P4HA2 HLA-DRA
RAD50 NFIB DPM3 CFH APMAP WASHC3 PDIA6 EMG1 C1orf116 ABCA1 C1QB ITPR1 TCF12 ESR1 HLA-DMA GPR107 SMC1A CIAO3 LHCGR CHMP6 DYSF AHCYL2 EDEM3 CDC42BPA ALOX5AP
C1QA BEST2 GTPBP1 TMEM230 WSB1 BAG4 TAX1BP1 NPHP4 HSPH1 ZWILCH CCND2 APOE TAF1A BFSP2 CCR9 COX7B ABI2 CDC14B AMPD2 ARID1A KIF15 SZRD1 STUM ODR4 PNP
FCGR2C COPZ2 SORBS3 NPM1 NOX4 PTPRC CLEC16A LAP3 EIF2B3 DMTN AOC3 DDX52 BMP3 ENPP1 GOLGA1 APPBP2 NRF1 C11orf71 DNAH6 DHRS12 IGFBP2 CLTA LOXL3 CALU EI24
CACNA1D STX1A DPM2 DYRK2 PKP3 IGFBP1 CA5BP1 EPS8L1 HTR5A ARMC6 PLPBP CAPN10 HES1 NOP14-AS1 AKR7A2 E2F4 PAGR1 PRKCQ CACNB2 C6orf62 BAX RASA1 SPAG7 BCL7C LIG3
ZNF91 NOTCH1 GNAI3 P4HTM ARHGAP28

Down-regulated or lower (62):
RFX5, DRD3, TIMM17B, CHRNA4, CRYZ, GGA1, CD74, AMH, CLK4, FBXO11, AKR7A3, TSPAN4, SMNDC1, ASMT, ICAM1, DPP6, EIF1, TMEM242, FBN1, USP14, JADE2, PIGB, GPR161, ARF1, GNG11,
MYL9, ALDOA, IFI44L, MAP1LC3B, DDX19A, ALDH6A1, SPTAN1, CHD3, PROS1, ARID4B, H2AZ2, BBIP1, ITSN1, FKBP4, ILRUN, MACF1, ALX3, RAB3GAP1, ELK4, COL4A6, HNRNPH2, TRAPPC6A, CTTN, GATA3, FASTKD2,
AURKA, CAPN2, CNOT3, PDE4DIP, CLEC1B, CCL5, CASP3, PLEKHH3, AHNAK, COPB2, DSP, DAXX
